# HNF4A KO MOUSE GSE3126 CREEDSID GENE 195

Organism: Mus musculus
Source: Enrichr library TF Perturbations Followed by Expression
Set type: genes differentially expressed after knockdown, knockout, mutation or overexpression of the named gene
Resource: http://www.ncbi.nlm.nih.gov/geo/

Up-regulated or higher (186):
Actb, Actg1, Afp, Ahsp, Akr1a1, Alad, Alas2, Alb, Amy1, Anp32b, Arhgdia, Aspscr1, Bex1, Bex4, Birc5, C1qc, Camp, Ccna2, Cd24a, Cd5l, Cdk1, Cdkn2d, Cfl1, Cks1b, Cks2,
Cnbp, Cpox, Dazap2, Dek, Dlk1, Dnajc12, Dusp26, Eef1a1, Eef1b2, Eif3i, Eif5a, Epor, Ermap, Fau, Fbxo5, G6pc2, Glrx5, Glud1, Gprc5d, Gpx1, Gstp1, Gypa, H19, H1f2, H2ax,
H2az1, H3f3b, Hcrt, Hdac1, Hemgn, Hmbs, Hmgb1, Hmgb2, Hnrnpk, Hnrnpm, Hsp90ab1, Ino80, Itih2, Kel, Kpna2, Krtap3-1, Lbr, Ldhb, Lifr, Macroh2a2, Marco, Mcm7, Meg3, Meis3, Mki67,
Morf4l2, Mrfap1, MT2A, Psap, Myl10, Nme1, Nnat, Npm1, Npr1, NR1I4, Oaz1, Odc1, Olfm4, Oxr1, Pcna, Pebp1, Pkn3, Ppp1r15a, Prdx2, Prrg1, Psmd3, Ptma, Pttg1, Rad21, Ran,
Rbm3, Rhag, Rhd, Rpl10a, Rpl13, Rpl13a, Rpl14, Rpl17, Rpl18, Rpl18a, Rpl19, Rpl21, Rpl22, Rpl22l1, Rpl23, Rpl26, Rpl27, Rpl27a, Rpl3, Rpl34, Rpl35, Rpl36, Rpl36al, Rpl38, Rpl39,
Rpl4, Rpl6, Rpl7, Rpl7a, Rpl8, Rpl9, Rplp0, Rplp1, Rplp2, Rps10, Rps11, Rps13, Rps14, Rps15, Rps19, Rps2, Rps20, Rps21, Rps23, Rps24, Rps26, Rps27a, Rps28, Rps29, Rps5,
Rps8, Rps9, Rpsa, Rrm2, Rsad2, S100a8, S100a9, SAA3P, Selenow, Serpina6, Serpinf2, Slc22a14, Slc25a37, Slc4a1, Snhg8, Snrpe, Srsf5, Stmn1, Sumo2, Tceal9, Tcp1, Tfrc, Tgm2, Tm4sf4, Tma7,
Tmcc2, Tmsb4x, Tpt1, Tuba1b, Tuba1c, Tuba4a, Ubac1, Ube2c, Uba52, Urod, Ybx3

Down-regulated or lower (290):
Hsd17b13, Otc, Adh5, Tfr2, Acox2, Ppbp, Grb10, Mat1a, Igfbp2, F5, Serpinf1, Maob, Acad11, Ppp1r3b, Aqp8, Etfa, G6pc1, Lcn8, Cp, Echdc3, Pemt, Apoc4, Serinc3, Cdo1, Gstm1,
Asgr1, Glul, Dgat2, Chchd10, Fgb, Stard10, Cth, Acsl5, Ttpa, Chdh, Lrg1, C8g, Gstz1, Ndrg2, Reep6, Selenbp1, Ciart, Pf4, Itih4, Acsm1, Slc6a13, Pygl, Sord, Bhmt2, F10,
Cpn2, Plg, Krt18, Gpld1, Ahcy, Sar1b, Hsd17b11, Nipsnap1, Fgl1, Kyat3, Angptl3, Il5, Asl, Mbl2, Cps1, Aldob, Ech1, Spp2, Fmo1, Pon1, C3, Fabp5, C2, Fabp1, Phyh,
Asgr2, Igfbp4, C8a, P2rx2, Atf5, GULOP, Rnf128, Acadvl, Creb3l3, Cebpa, Fads2, Apoa1, ADH1A, Qdpr, Hadhb, Hsd17b2, Decr2, Prdx1, Tmprss6, Lipc, Selenop, Hoxd11, Gsn, Vnn3, Uox,
Cyp8b1, Aldh1l1, Bdh1, Haao, Fth1, Lpin1, H6pd, Ttc36, Ahsg, Cyb5a, Scp2, F9, Ccs, Gnmt, Apoa2, Ephx2, Tecr, Cd302, Hsd3b7, B2m, Gjb1, Itih3, Acaa2, Tst, Apob,
Apoc3, Cdkn1c, Hsd11b1, F2, Acat1, Dbi, Slc25a47, Slc27a5, Rida, Ass1, Slc25a13, Apoh, Ccdc13, Slc2a2, Cyp2e1, Aldh6a1, Ctsl, Fetub, Lpl, Herpud1, Hpd, Lgals9, Hsd3b1, Agmat, Etfb,
Apoe, Tmbim6, Slc27a2, Sephs2, Proz, Apcs, Mcfd2, Mst1, Igfbp1, Hrg, Hmgcs1, Fn1, Apom, Upb1, Agxt, Ehhadh, Lbp, Got2, Hao2, Hmgcs2, Acox1, Gldc, Pgrmc1, Hpx, Qprt, Rbp1,
Mgst1, Pla2g12b, Amacr, Gys2, Avil, F11, Proc, Cideb, Echs1, Elovl2, Plpp3, Lcat, Ttr, Tmem52, Tff3, P4hb, Tmem176b, Bnip3, Vkorc1, Leap2, A2m, C4b, Grhpr, Sh3pxd2b, Prodh2,
Pzp2, Mybpc3, C8b, Acvr2b, Gc, Csad, Slc10a1, Gpd1, Fdx1, Mtarc1, Sult1a1, Hpn, Cfi, Gfra3, Rgn, Gstt1, Acsl1, Agpat2, Fgg, Hacl1, Zyg11b, Clu, Dmgdh, Abcb11, Ubc,
Apoc2, Cd9, Col18a1, Cldn1, Slc38a4, Klkb1, Apoc1, F13b, Mpc1, Slc37a4, Acadm, Hadha, Agt, Hp, Ppara, Gamt, Fga, Kng1, Hamp, Pcyt2, Rbp2, Gsta3, Insig1, Tmem150a, Pla1a,
Crp, Tubb1, Tmem205, Ftcd, Cfh, Itih1, Hgfac, Serpina10, URAHP, Bhmt, Galk1, Por, Cat, MARC2, Rbbp7, Vtn, Serping1, Serpinc1, Cdh1, Aldh8a1, F12, Serpina11, Ugt1a10, Arg1, Hao1,
Azgp1, Slc39a5, Hadh, Ddt, Rbp4, Apoa5, Sec14l2, Tm7sf2, Suclg1, Fah, Aadac, Slc38a3, Rpusd3, Fbp1

Study: GSE3126
